TMEM199
Homo sapiens, Harmonizome dataset CM4AI KOLF21J CRISPRi Gene Perturbation Atlas

transmembrane protein 199.  (NCBI Entrez Gene Database, 147007)

Set type: gene perturbation
Association: gene-gene perturbation associations by differential expression of gene A following perturbation of gene B
Measurement: gene expression by RNA-seq

Increased expression (230):
GJA5, KCNJ9, PDE7B, MBD3L3, PAX2, PAX5, EPHX4, MSC, NFAM1, GYPB, FRMD1, MBLAC1, SIX1, HLF, SLC6A18, TXLNB, CHRND, OR52H1, XAF1, SPINK6, ADAMTS15, KCNMB1, SP7, PTGS1, MYO16,
CHRNB3, FAM110D, RNF39, ITIH2, PNLDC1, STAP1, PODN, PRDM13, TRPC5OS, REN, RFPL2, RFPL3, FAM221B, GJB4, LRRC10B, KHDC3L, KIAA2012, KCNE4, TPH1, KRABD1, MINAR1, MATCAP2, BABAM2, H1-6, SQOR,
GPX5, DUSP9, KRT80, SRGN, FLACC1, DEFB131B, CIROZ, LINC02268, C17orf113, SMIM45, OR52P1, GLYATL1B, IQCN, IHO1, CLEC20A, BDKRB2, IMPG1, SCRT2, STYK1, SIM2, ZIC4, HCN2, OR51B6, PCDHB11, PTPRC,
SLC22A14, PDE1B, CFAP45, GATA4, SLC22A8, PRDM7, ZAR1L, VCX3B, CNTFR, S100G, NPFF, INSRR, PIGZ, MEIG1, C9orf50, DUOX2, GOLGA6B, CALHM2, AKNAD1, C16orf78, TAF7L, CBX8, CGB2, DRD3, ZNF446,
CTAGE9, PABPC4L, TSPAN32, KLHL6, APOF, ZNF365, SPTBN5, SEMG1, MRGPRE, RORC, BTNL9, CYP2C18, ALOXE3, SPATA45, MYLK2, MOBP, HLA-G, KCNA2, LAMB4, TTC24, TTC29, SMPD1, SLC17A3, VMO1, MOS,
RGS4, CCL17, ISL2, SST, SVOP, OCM, ZGLP1, AMN, B4GALNT2, DAPL1, PSG3, SIDT1, LPAR5, KCNK15, NUTM2A, MMP10, IFITM10, GPR179, SLC38A11, POU3F3, SLX1A, PPP1R3A, OR2AP1, POTEJ, TMEM215,
TGM5, ACKR1, PRG2, ARGFX, PXT1, POU3F2, DUOXA1, CACNG3, IL17D, CDCP2, SLCO1C1, MASP1, MUC19, SCIN, LYSMD2, PITPNM2, TIMM9, OSBPL3, SOX4, RABEP2, SHOC2, UBLCP1, FMO2, SAMM50, BLOC1S2,
LCOR, TRIM3, KCNG1, SERPIND1, EXOC5, MC1R, IRX3, ACP3, SLC6A13, TNFSF13, PDZD7, CHGB, MB21D2, CHDH, DNMT3A, NIPAL2, XKR4, PLPP1, EVA1C, CDR2L, FAM78B, ARHGEF7, SERPINB9, NDST1, PTCHD1,
KCNJ8, MRPL37, IFT25, PGM2, ZNF615, ZKSCAN5, CD300A, PTP4A3, EXOC3L2, PPP1CB, ZBTB24, IRF4, RPL38, ARTN, ETNK1, RANBP9, INTS13, PTGFRN, MAP3K10, SYT11, RNF212, SLC20A1, LEMD3, CDC42, PRX,
IQCE, APPBP2, COL5A3, NRBP2, TACC2

Decreased expression (113):
- MAPK15 (mitogen-activated protein kinase 15)
- CXCR2 (C-X-C motif chemokine receptor 2)
- SLC3A1 (solute carrier family 3 member 1)
- MAP3K19 (mitogen-activated protein kinase kinase kinase 19)
- OXTR (oxytocin receptor)
- SERF1B (small EDRK-rich factor 1B)
- SULT1A3 (sulfotransferase family 1A member 3)
- CYP2E1 (cytochrome P450 family 2 subfamily E member 1)
- SACK1G (scaffolding CK1 anchoring protein G)
- MEP1B (meprin A subunit beta)
- CDC20B (cell division cycle 20B)
- SHE (Src homology 2 domain containing E)
- AZU1 (azurocidin 1)
- ICAM5 (intercellular adhesion molecule 5)
- TMEM150B (transmembrane protein 150B)
- LKAAEAR1 (LKAAEAR motif containing 1)
- SGCG (sarcoglycan gamma)
- SLC10A6 (solute carrier family 10 member 6)
- DUSP28 (dual specificity phosphatase 28)
- ADH6 (alcohol dehydrogenase 6 (class V))
- CLIC2 (CLIC family member 2)
- RHBDL3 (rhomboid like 3)
- KBTBD12 (kelch repeat and BTB domain containing 12)
- RIBC1 (RIB43A domain with coiled-coils 1)
- C5 (complement C5)
- POU2F3 (POU class 2 homeobox 3)
- KCNA3 (potassium voltage-gated channel subfamily A member 3)
- PCSK2 (proprotein convertase subtilisin/kexin type 2)
- PLCZ1 (phospholipase C zeta 1)
- MB (myoglobin)
- CFAP90 (cilia and flagella associated protein 90)
- UPK2 (uroplakin 2)
- GPHA2 (glycoprotein hormone subunit alpha 2)
- OR1F1 (olfactory receptor family 1 subfamily F member 1)
- SLCO2B1 (solute carrier organic anion transporter family member 2B1)
- PTPN22 (protein tyrosine phosphatase non-receptor type 22)
- TAPBPL (TAP binding protein like)
- AMH (anti-Mullerian hormone)
- RNASE6 (ribonuclease A family member 6)
- PLAC1 (placenta associated 1)
- SLC24A1 (solute carrier family 24 member 1)
- MYH11 (myosin heavy chain 11)
- PRR15 (proline rich 15)
- PCSK9 (proprotein convertase subtilisin/kexin type 9)
- ZNF316 (zinc finger protein 316)
- RAD1 (RAD1 checkpoint DNA exonuclease)
- C17orf58 (chromosome 17 open reading frame 58)
- THOC3 (THO complex subunit 3)
- ITPR1 (inositol 1,4,5-trisphosphate receptor type 1)
- ETHE1 (ETHE1 persulfide dioxygenase)
- MDC1 (mediator of DNA damage checkpoint 1)
- NAP1L2 (nucleosome assembly protein 1 like 2)
- LINS1 (lines homolog 1)
- BDH2 (3-hydroxybutyrate dehydrogenase 2)
- S100A4 (S100 calcium binding protein A4)
- NUDT6 (nudix hydrolase 6)
- UBA5 (ubiquitin like modifier activating enzyme 5)
- CDH3 (cadherin 3)
- RAMAC (RNA guanine-7 methyltransferase activating subunit)
- ZFP1 (ZFP1 zinc finger protein)
- CAV2 (caveolin 2)
- RHBDL1 (rhomboid like 1)
- TRIM47 (tripartite motif containing 47)
- PRICKLE2 (prickle planar cell polarity protein 2)
- VPS72 (vacuolar protein sorting 72 homolog)
- OSCP1 (organic solute carrier partner 1)
- IDNK (IDNK gluconokinase)
- GALT (galactose-1-phosphate uridylyltransferase)
- DDR1 (discoidin domain receptor tyrosine kinase 1)
- ALDH9A1 (aldehyde dehydrogenase 9 family member A1)
- CHFR (checkpoint with forkhead and ring finger domains)
- C22orf39 (chromosome 22 open reading frame 39)
- CDHR2 (cadherin related family member 2)
- RAI1 (retinoic acid induced 1)
- USP16 (ubiquitin specific peptidase 16)
- DYNLT2 (dynein light chain Tctex-type 2)
- WIF1 (Wnt inhibitory factor 1)
- SHISA4 (shisa family member 4)
- SLC38A1 (solute carrier family 38 member 1)
- LRRC19 (leucine rich repeat containing 19)
- HSD17B3 (hydroxysteroid 17-beta dehydrogenase 3)
- MTMR1 (myotubularin related protein 1)
- TLCD3A (TLC domain containing 3A)
- SOD2 (superoxide dismutase 2)
- RNASEH2B (ribonuclease H2 subunit B)
- GNG7 (G protein subunit gamma 7)
- NDUFA7 (NADH:ubiquinone oxidoreductase subunit A7)
- APPL1 (adaptor protein, phosphotyrosine interacting with PH domain and leucine zipper 1)
- SNRPD2 (small nuclear ribonucleoprotein D2 polypeptide)
- SOX5 (SRY-box transcription factor 5)
- ECHS1 (enoyl-CoA hydratase, short chain 1)
- WDR44 (WD repeat domain 44)
- ACADSB (acyl-CoA dehydrogenase short/branched chain)
- XPO6 (exportin 6)
- GMDS (GDP-mannose 4,6-dehydratase)
- U2AF2 (U2 small nuclear RNA auxiliary factor 2)
- APLP2 (amyloid beta precursor like protein 2)
- SMC3 (structural maintenance of chromosomes 3)
- STEAP1B (STEAP family member 1B)
- IMP3 (IMP U3 small nucleolar ribonucleoprotein 3)
- RPGR (retinitis pigmentosa GTPase regulator)
- DDX23 (DEAD-box helicase 23)
- DNMBP (dynamin binding protein)
- DIAPH3 (diaphanous related formin 3)
- ZNF814 (zinc finger protein 814)
- LRRC1 (leucine rich repeat containing 1)
- DNALI1 (dynein axonemal light intermediate chain 1)
- RASL10B (RAS like family 10 member B)
- TGIF2 (TGFB induced factor homeobox 2)
- SERTAD1 (SERTA domain containing 1)
- DOK4 (docking protein 4)
- YY1 (YY1 transcription factor)
- MFSD8 (major facilitator superfamily domain containing 8)
